LEPROTL1
Homo sapiens, CM4AI KOLF21J CRISPRi Gene Perturbation Atlas, Harmonizome

Up-regulated genes (246):
ABCB1, ABCC11, ACY3, ADRA1A, ADRA2B, AFM, AGAP2, AHSG, AMBP, AMER3, ANKRD11, AQP9, ARMCX5-GPRASP2, ARPC2, ASB14, ATOH1, ATP13A5, AUH, AZGP1, B4GALT7, BAP1, BLNK, BRDT, BRICD5, C10orf90,
C17orf78, C1QTNF9B, C20orf144, C2orf78, C3AR1, C4BPA, C4orf50, C8G, CAPN8, CASQ2, CATSPER3, CCDC175, CCDC187, CCDC78, CCDC80, CCN5, CCN6, CCR9, CD300A, CD80, CDC20B, CELF6, CFAP100, CFAP107, CFAP276,
CFHR4, CHRDL2, CHRNB3, CLIC5, COX16, CSAG1, CSDC2, CTXND1, CYP3A4, DAPP1, DBX2, DDAH2, DEFB131B, DHH, DLX2, DNAH2, DPPA3, DRC5, DUSP29, DYDC1, DYNLL2, EID3, ELMOD2, ENOX2, ERBB4,
ESR1, ESYT3, EVI5, EXOC1L, FAM135B, FAM209B, FAM43A, FAM81B, FBXO11, FFAR2, FFAR4, FGD1, FRMD1, FRMD8, GAGE10, GDF6, GDNF, GOLGA6L4, GOLGA8H, GOLGA8M, GPD1, GPR37L1, GPR68, GPRASP3, H2BW2,
H3-7, HABP2, HAX1, HECTD1, HES3, HNF1A, HNF1B, HTR2A, IGIP, IGSF22, IL21R, INSYN1, IRX5, ITGA2, KCNG2, KCNK15, KCTD15, KLHL41, KRTAP5-11, LHFPL7, LHX1, LIG1, LIX1, LMO4, MAMLD1,
MAP3K8, MC5R, MEIKIN, MEIS1, MMS19, MPL, MS4A13, MSLN, MSMP, MXRA7, MYH13, MYH4, MYO19, NLRP8, NOG, NOMO3, NOTCH2NLR, NOTUM, NR4A3, NSG1, NT5DC4, NTN5, NUPR1, OR10A2, OR52K2,
OR56A3, OR56B2, PADI6, PAFAH1B1, PAPOLG, PARG, PAX7, PAX9, PBX2, PCDHA3, PCDHA8, PCDHGA12, PCMT1, PDS5A, PENK, PERM1, PIP4K2B, PKDREJ, PLA2G4E, PLPP4, PRB2, PRODH2, PRSS53, PSTPIP1, PVRIG,
PWP2, RAD23A, RAMP3, RCBTB2, RCSD1, RFX6, ROPN1B, RPUSD2, SAA1, SAPCD1, SCFD1, SCLT1, SDR42E2, SEL1L2, SERPINA12, SHISA3, SIGLEC15, SIPA1L3, SLC23A1, SLC39A4, SLC6A17, SLC6A7, SLC8A3, SMIM47, SOAT2,
SOSTDC1, SOWAHB, SPACA4, SPART, SPINK13, SPMIP7, SPMIP9, STRIP1, SUV39H2, SYT15, SYT5, TAF9B, TAL2, TAS2R31, TBCC, TEX101, TEX13C, TEX53, TEX55, TGFB3, THPO, TMED10, TMEM109, TMEM215, TMEM88,
TMIGD3, TNFSF10, TNFSF13B, TOMM40L, TRIM31, TRIM55, TRIM67, TRPV2, TSGA13, TSPAN32, TTC21A, UBR2, USF2, UTS2B, VGLL2, VWDE, YIPF7, YY2, ZNF547, ZNF615, ZPLD1
